BE-51-JY70_10uM
Homo sapiens, Harmonizome dataset NIBR DRUG-seq U2OS MoA Box Gene Expression Profiles

Dose=10uM, Dutacatib, Cathepsin K Inhibitors targeting CTSK (Novartis, 11560842)

Link: https://pubchem.ncbi.nlm.nih.gov/compound/11560842
Set type: drug perturbation
Association: gene-drug perturbation associations by differential expression of gene following drug perturbation
Measurement: gene expression by RNA-seq

Increased expression (5):
FTH1 BEST1 FDPS GBP5 NPC2

Decreased expression (2):
- JPT1 (Jupiter microtubule associated homolog 1)
- POLR1A (RNA polymerase I subunit A)
